Organism: Homo sapiens
Source: Enrichr library MCF7 Perturbations from GEO
Set type: genes differentially expressed in MCF7 cells after a perturbation
Resource: http://www.ncbi.nlm.nih.gov/geo/

Up-regulated or higher (315):
MTX2, C1orf53, MB, FAM133A, FAM3D, BTG2, GFRA3, HSD17B8, PIM1, DHRS7, POLR3GL, STRADB, WASF3, PCTP, DNPEP, BNIPL, MREG, FAR2, HMGCS1, C4orf33, DIS3L, CDK19, GPER1, CHMP4C, MTSS1,
OXA1L, PARP10, SEL1L3, ADGRV1, VAMP3, ACAT1, SHISA5, DEF6, HERC5, MCEE, SELENBP1, PNRC2, RDH10, SNHG5, TPP1, TMEM135, VTI1B, VESTAR, MST1, ZIC2, EPHX1, GALNT4, TMT1A, FAM217B, ACSL1,
ANP32A, IFITM1, KLHL23, LANCL1, CRADD, KLHL24, EPHA4, SH3BGRL2, CDK4, HOXB7, PARP9, PGAP3, NICN1, RAB13, FAM117B, PHF21A, UBE2L6, PON2, FCSK, YPEL2, IGSF5, ZFP36L1, HS3ST3A1, B4GALT5, MIMS2,
MRPL24, TMT1B, ELAPOR1, AFAP1L2, METTL27, VAT1L, MX1, SLC24A3, ZNF280D, SCUBE2, STC2, LYRM7, HLA-F, MYL5, ATP1A1-AS1, IL27RA, PARD6B, WBP1, GSTT1, ZNF181, ILDR1, PRCP, GLDN, RAB11FIP2, WASHC5,
MR1, RNU1-3, ALDH5A1, CDC50A, HLA-DRB5, CIBAR1, TBC1D9, TTTY4, NSMAF, COQ8A, RHOBTB3, FAM168B, CTSO, ASCL1, DDIT4, SGK3, TBCK, METTL25, SLC39A6, ACTA2, GPR160, GTF2H5, TGFB3, CAV1, IFI44,
CYB5A, HERC6, FRAS1, PROS1, DUSP2, PCP4, KLK11, RUBCNL, CCDC9B, UPK1A, USP18, CMBL, MINDY1, CD99, TRAPPC2B, MAFB, EPB41L4A-AS1, MLKL, FZD6, LYPLAL1, CREB3L4, IFI35, TYRP1, ARMCX5, PIK3IP1,
RERG, TRAPPC1, LETMD1, HLA-DRA, COX20, ABLIM3, SLC2A12, TMEM35B, ANXA9, RAMP3, SNHG6, PARP14, GPC6, PRSS35, RPL23, MGP, UPK3BL1, PBXIP1, PFKM, SLC35D2, HMCN1, SPATA20, SOX3, PAK6, IGBP1,
TPBG, ABLIM1, VSIG2, CERCAM, PTGFRN, SMIM26, CIART, TMEM150C, ESR1, ARL2BP, LRRC23, RPL23A, IGFBP5, DBP, SOX2, HDGFL3, PKIA, PGR, FAM3C, TMEM144, CYP2J2, TRAPPC6A, MEX3C, MIF4GD, FLJ43681,
GATM, VPS36, PTMA, NDRG2, SIX4, NYNRIN, ANKRA2, CD164, DNAJC12, RNVU1-7, APEX1, MGST2, HLA-H, CCNG1, IFIH1, PMS2P2, SLC39A10, CHCHD5, PCDHB8, BST2, RAB30, SEMA3C, ADI1, ERP27, BBX,
NDUFB9, SYBU, SYNJ2BP, SAT2, CAT, FIS1, KBTBD11, PDCD4, IFIT1, TMEM120A, ENPP5, RAB40B, MBOAT4, NACA4P, RCN1, ADCY1, PPP1CC, RNU1-1, MAT2B, CRY2, RNVU1-18, GALC, GFRA1, HLA-A, FOS,
RNU1-28P, SNAR-A1, TMEM64, CALCR, DHRS4L2, NBL1, MYL6B, TESC, RIDA, ADAMTS19, TCEA3, MESP1, GRN, LGALS3BP, ARHGEF19, ANG, MTURN, ID2, ANXA2R, SYTL1, PHGDH, TMEM26, KCNJ13, WSB2, HINT1,
RPL14, AGR3, ANKRD50, IGFBP3, ALCAM, SULF1, IDNK, CA11, AK4, NUCB2, SLC29A3, TXNIP, SAMD9, ACSS1, ZNF25, LSM6, CGNL1, MSMB, TMEM230, CHMP2A, HEY2, EIF2S1, HEBP1, RPL26L1, HSD17B14,
RPP25L, TIMM17B, CDH11, NDUFC1, GPR68, C3orf52, IFI44L, DNAJB9, NREP, RPL13AP6, IRS1, LYSMD2, PABPC4L, BEX2, DNAJC22

Down-regulated or lower (285):
ACER2, ACOX2, ACTG2, ADAM10, ADCK5, AKR1B10, ALDH1A3, ALDH3A1, ANLN, ANXA1, ANXA5, AOX1, ARHGDIB, ARHGEF10, ARID3A, ARPC1B, ASF1B, ATAD2, ATAD3A, ATP6V1B1, AUNIP, AURKA, BASP1, BCAR3, BCL2L12,
BIN1, BIRC5, BORA, BUB1, C5orf15, CAMTA1, CAPN13, CASK, CAVIN1, CCN5, CCNA2, CCNB2, CCNC, CCND3, CD55, CDC20, CDC45, CDCA2, CDCA5, CDCA8, CDK1, CDT1, CENPE, CENPH, CENPK,
CENPL, CENPM, CEP55, CFAP119, CHFR, CKAP2L, CLDN1, CLIC3, CLIP4, CNN2, CORO1A, CRISPLD2, CRKL, CTDSP2, CTPS1, CTXN1, CXorf38, CYSRT1, DAGLA, DCUN1D3, DDIAS, DDX21, DIAPH1, DIRC3, DLGAP5,
DNLZ, DOK7, DSCC1, DSN1, DUSP1, DUSP5, E2F2, EDEM1, EDN1, ENKD1, EPAS1, EPHA2, ETFA, FAM107B, FANCI, FIGNL1, FIRRM, FSTL3, FXYD4, GABBR2, GCA, GDF15, GFPT1, GNB1L, GPRC5A,
GPSM2, GSK3B, H19, H2BC11, H3C8, H4C3, HAUS8, HES4, HES6, HJURP, HMMR, HNRNPAB, HOMER3, HPDL, HROB, IER3, IGFLR1, IMP3, INAFM1, INHBB, IRF3, ISYNA1, ITGB7, KCNMB4, KCNN4,
KIF14, KIF20B, KIF22, KIF2C, KIFC1, KLF2, KLK6, KRT18, KRT8, KRT81, L1CAM, LDLRAP1, LGALS1, LHX2, LIME1, LMNA, LMNB1, LMNB2, LOC93622, LRATD2, LRCH4, LRP8, LRWD1, LXN, MBOAT7,
MCM10, MCM4, MCM6, MELK, MGLL, MICAL1, MIDN, MTMR12, MTMR6, MYOF, NCAPG, NCOA6, NCS1, NDC80, NFKBIA, NUSAP1, OPN3, PAPSS2, PAQR4, PARD6A, PBK, PBX1, PCMT1, PCNP, PDCL,
PDCL3, PDE6D, PDLIM1, PHF19, PHLDA2, PKM, PKMYT1, PLEKHS1, PLK4, PLS1, PMPCA, POC1A, POLA2, PPL, PRADC1, PRC1, PRRC2C, PRSS22, PSCA, PSMA4, PSMD1, PUDP, PZP, QPRT, RAB32,
RABEP1, RACGAP1, RAD51AP1, RAD54L, RANBP1, RASD1, RCAN1, REEP5, RFC4, RGS16, RIOX1, RNASEH2A, RRAS2, RRM2, S100A14, S100A9, S1PR3, SACK1D, SACK1H, SBDSP1, SCD, SDCBP, SEMA5A, SERPINB5, SGO1,
SKA3, SLC25A19, SLC66A3, SLC9A1, SMCO4, SNHG9, SNORA61, SPACA6, SPATA2L, SPINT2, SRPK1, STIL, STK38, STK39, STK4, STRA6, SUSD2, TAGLN, TAX1BP3, TEDC2, TFDP1, TGFBI, TIMELESS, TIMP3, TK1,
TLE6, TMEM87B, TMPRSS4, TOMM40, TOP2A, TOPBP1, TPI1P2, TPX2, TRAM1, TRIP10, TROAP, TTK, TUBA1A, TUBB3, TUBB4B, TUBB6, TUSC2, TYMS, U2SURP, UBE2C, UBE2Q1, UBP1, UGT1A6, VASP, VGF,
VTCN1, WWC3, YAP1, YWHAH, ZCCHC14, ZFAND1, ZMIZ1, ZMPSTE24, ZMYND19, ZYX

Gene set: siPBX1 GSE39417 mcf7:485
Study: GSE39417
